# thiamine-2894

Organism: Homo sapiens
Source: Harmonizome dataset CMAP Signatures of Differentially Expressed Genes for Small Molecules
Set type: small molecule perturbation
Association: gene-small molecule associations by differential expression of gene following small molecule perturbation
Measurement: gene expression by microarray

Increased expression (98):
A2M, ABCC3, ALCAM, ANP32CP, ARAP1, ARHGEF12, ASCL1, ASIC1, ATP11A, BIRC3, BRF1, BTBD7, BTNL3, C8ORF60, CA4, CACNA1H, CACNB2, CCL27, CDADC1, CDK13, CEP295, CES1, CES3, CHI3L2, CHN2,
CLTA, CNOT9, COX6A2, CT62, DAPK2, DCAF13, DDX51, DNMT3A, DYNC1LI2, FBXO21, FXYD5, GM2A, GNRHR, GPATCH4, GPR107, GYG2, HAP1, IL4R, ITM2C, JAKMIP2, KCTD17, KRT15, LAIR2, LMO2, LTC4S,
MAGI2, MBNL2, MMP3, MYO1B, N4BP3, NEK11, NF1, NFKB2, NT5M, NUMA1, OXCT2, PCDHB11, PHF20L1, PHKA2, R3HDM1, RAB40C, RABGAP1L, RANBP3, RERE, RND1, RREB1, SAG, SGCD, SH3BP2, SLC1A4,
SLC24A1, SNCG, SOCS3, STIM1, TAT, TFAP2A, TFEB, THBS1, TLE2, TMCC2, TMLHE, TNFRSF8, TNFRSF9, TOR4A, UPK2, WFDC2, WNT16, WTAP, ZFP36L2, ZKSCAN8, ZNF446, ZNF552, ZNF76

Decreased expression (100):
- ABCC2 (ATP binding cassette subfamily C member 2)
- ALG12 (ALG12 alpha-1,6-mannosyltransferase)
- ALPK1 (alpha kinase 1)
- APOLD1 (apolipoprotein L domain containing 1)
- ARHGDIG (Rho GDP dissociation inhibitor gamma)
- ARHGEF1 (Rho guanine nucleotide exchange factor 1)
- ARSB (arylsulfatase B)
- ASIC3 (acid sensing ion channel subunit 3)
- BAP1 (BRCA1 associated deubiquitinase 1)
- C14orf93 (chromosome 14 open reading frame 93)
- C1QTNF3 (C1q and TNF related 3)
- CAPN15 (calpain 15)
- CAPN5 (calpain 5)
- CBX8 (chromobox 8)
- CDK20 (cyclin dependent kinase 20)
- CFAP70 (cilia and flagella associated protein 70)
- CLCF1 (cardiotrophin like cytokine factor 1)
- CLSTN2 (calsyntenin 2)
- CNR2 (cannabinoid receptor 2)
- CTAGE9 (CTAGE family member 9)
- CTRL (chymotrypsin like)
- DGKE (diacylglycerol kinase epsilon)
- EFNA3 (ephrin A3)
- EPB41L5 (erythrocyte membrane protein band 4.1 like 5)
- FAM76A (family with sequence similarity 76 member A)
- FBXO4 (F-box protein 4)
- FFAR2 (free fatty acid receptor 2)
- FRK (fyn related Src family tyrosine kinase)
- GADD45G (growth arrest and DNA damage inducible gamma)
- GPRIN2 (G protein regulated inducer of neurite outgrowth 2)
- GSTA4 (glutathione S-transferase alpha 4)
- HOXC11 (homeobox C11)
- HOXC4 (homeobox C4)
- IQCC (IQ motif containing C)
- IRF2BP1 (interferon regulatory factor 2 binding protein 1)
- ITGA3 (integrin subunit alpha 3)
- ITPKB (inositol-trisphosphate 3-kinase B)
- KBTBD11 (kelch repeat and BTB domain containing 11)
- KDM5C (lysine demethylase 5C)
- KIAA0319L (KIAA0319 like)
- LIME1 (Lck interacting transmembrane adaptor 1)
- LMCD1 (LIM and cysteine rich domains 1)
- LRRC61 (leucine rich repeat containing 61)
- LYL1 (LYL1 basic helix-loop-helix family member)
- LZTS3 (leucine zipper tumor suppressor family member 3)
- MAPK10 (mitogen-activated protein kinase 10)
- MBTD1 (mbt domain containing 1)
- MED24 (mediator complex subunit 24)
- MITF (melanocyte inducing transcription factor)
- MYOZ3 (myozenin 3)
- NAV2 (neuron navigator 2)
- NFKBIB (NFKB inhibitor beta)
- NME5 (NME/NM23 family member 5)
- NOD1 (nucleotide binding oligomerization domain containing 1)
- NOL10 (nucleolar protein 10)
- OAS3 (2'-5'-oligoadenylate synthetase 3)
- OVOL1 (ovo like transcriptional repressor 1)
- PDE12 (phosphodiesterase 12)
- PIP5K1C (phosphatidylinositol-4-phosphate 5-kinase type 1 gamma)
- PNPLA6 (patatin like domain 6, lysophospholipase)
- PTPRU (protein tyrosine phosphatase receptor type U)
- PYCR3 (pyrroline-5-carboxylate reductase 3)
- QSER1 (glutamine and serine rich 1)
- RAB11FIP5 (RAB11 family interacting protein 5)
- RAB3A (RAB3A, member RAS oncogene family)
- RASL11B (RAS like family 11 member B)
- RETN (resistin)
- RNF39 (ring finger protein 39)
- RPS6KA4 (ribosomal protein S6 kinase A4)
- RWDD3 (RWD domain containing 3)
- SAYSD1 (SAYSVFN motif domain containing 1)
- SEMA4D (semaphorin 4D)
- SGK2 (serum/glucocorticoid regulated kinase 2)
- SIRT4 (sirtuin 4)
- SLC22A14 (solute carrier family 22 member 14)
- SLC35C1 (solute carrier family 35 member C1)
- SLC38A12 (solute carrier family 38 member 12)
- SPINK4 (serine peptidase inhibitor Kazal type 4)
- TENT5C (terminal nucleotidyltransferase 5C)
- TFAP4 (transcription factor AP-4)
- TGFBI (transforming growth factor beta induced)
- TGFBR1 (transforming growth factor beta receptor 1)
- TLR5 (toll like receptor 5)
- TM6SF1 (transmembrane 6 superfamily member 1)
- TMOD1 (tropomodulin 1)
- UBQLN4 (ubiquilin 4)
- UNC119 (unc-119 lipid binding chaperone)
- USP19 (ubiquitin specific peptidase 19)
- VGF (VGF nerve growth factor inducible)
- VLDLR (very low density lipoprotein receptor)
- WDR76 (WD repeat domain 76)
- XK (X-linked Kx blood group antigen, Kell and VPS13A binding protein)
- XRCC2 (X-ray repair cross complementing 2)
- ZBTB39 (zinc finger and BTB domain containing 39)
- ZDHHC18 (zDHHC palmitoyltransferase 18)
- ZNF428 (zinc finger protein 428)
- ZNF551 (zinc finger protein 551)
- ZNF639 (zinc finger protein 639)
- ZNF747 (zinc finger protein 747)
- ZNF862 (zinc finger protein 862)
